Organism: Homo sapiens
Source: Enrichr library L1000 Kinase and GPCR Perturbations
Set type: genes differentially expressed after knockdown, knockout, mutation or overexpression of the named gene
Resource: https://clue.io/

Up-regulated or higher (300):
AAK1, ABCA7, ACRV1, ACSL1, ACTB, ACTL7B, ADAT1, AKAP17A, AMHR2, AMOTL2, ANKMY1, ANO3, AP2B1, ARHGEF10, ARHGEF10L, ATMIN, B3GALT4, B9D1, BAP1, BAX, BEAN1, BIN3-IT1, BIRC3, BMP10, BTG4,
C3orf18, CALCA, CAMKK2, CASP2, CCDC15, CCDC7, CCDC9, CCHCR1, CCR7, CCT5, CDCA4, CDKL5, CEP72, CHRM3, CHRNA2, CHST5, CLCN5, CLDN4, CMKLR2, COX7C, CPT1A, CRHR1, CRLF3, CRYAB, CSNK1D,
CTAGE1, CTC1, CTDNEP1, CTDSPL, CYP2A7P1, CYP2B7P, DDX31, DDX60, DHX58, DIABLO, DIDO1, DNAH2, DNAI4, DNAI7, DSCR4, EI24, EIF5B, ENTPD3, ENTR1, EPB41L5, ERCC4, ESRP2, EVC, EXOSC2, FAM114A2,
FAM182B, FAN1, FANCA, FBXL8, FDPS, FECH, FKSG49, FLT3LG, FTL, GAL3ST4, GFRA2, GGA3, GIMAP6, GK2, GP6, GRIN2B, H2BC14, H3C6, HECTD4, HEMK1, HMG20B, HMGB3P1, HNRNPA2B1, HOOK2, HS3ST1,
HSD3B1, HSPBP1, HUWE1, IFNA21, IKZF2, ILF2, INTS11, IQCK, ITSN1, KCND1, KCNE2, KCNK1, KDM3B, KIF20A, KIR2DL2, KLHL35, KRT38, KRT85, KTN1, LAIR1, LARP7, LINC00474, LMF2, LOC100506571, LOC155060,
LOC339290, LOC79015, LRPPRC, LSG1, LSR, MAGEA10, MALT1, MAPK4, MCMBP, MCPH1, MECOM, METAP2, MIA, MICB, MKRN2, MRGBP, MSL3, MX2, MYL5, MZT2A, NAA80, NALF2, NCAPG, NECTIN3, NEK11,
NELFE, NGFR, NME5, NNT, NOC4L, NOD1, NOTCH3, NXF2, OAT, OR2B6, OR7A17, OR7E156P, PABPC1, PAK4, PARP3, PARPBP, PARVA, PASK, PCTP, PDHA2, PDPR, PHACTR4, PHF20, PIDD1, PIEZO2,
PLCG1, PNLIPRP1, PNOC, PODNL1, POLG, POLM, POLR1B, POLR1HASP, POLR2A, PON3, POP1, PPIP5K1, PPP2R2D, PPP3R1, PRF1, PRKCH, PSMD9, PSPC1, PTK6, PURA, PUS3, RAB11FIP1, RAB3D, RACK1, RAD9A,
RARA, RBFA, RBM10, RBM22, RBM3, RBM5, RC3H2, RCC1L, REG1CP, REST, RGS14, RHOQ, RIC8B, RIOK2, RIT1, RNF123, RPA1, RPL10L, RPL21, RPL24, RPL3, RPL37, RPS12, RPS24, RPS29,
RPS3A, RPS4X, RRAS2, RRP12, RWDD2A, SAT1, SAYSD1, SBNO1, SCARB1, SCYL3, SEMA6A, SH2D3C, SHCBP1L, SHMT1, SLC1A5, SLC49A3, SLCO1A2, SMAD4, SNRPA, SORBS3, SP110, SP140L, SPATA6, SPRR2B, SPTBN5,
SRGAP2, SRSF10, STIL, STMN3, STXBP1, SUGP1, SUPT6H, SUZ12P1, TAF6, TAP2, TBC1D30, TBL3, TBX21, TCEAL9, TCF20, TEAD3, TFCP2L1, TH, TJP3, TMCO6, TMEM134, TMEM238L, TMEM267, TMEM268, TNFRSF14,
TOPORS, TRIM28, TRIP13, TTLL1, TUBGCP2, UBB, UBC, ULK2, UNC5C, URB1, USP33, UST, WDR5B, WHR1, WRAP53, YWHAB, ZBTB48, ZIC4, ZKSCAN5, ZMYM3, ZNF197, ZNF205-AS1, ZNF221, ZNF343, ZNF507

Down-regulated or lower (300):
HDAC11, CDHR2, PPP4R2, GJA1, ZBTB7C, CIITA, SEMA4G, PLEKHM1, DKKL1, ABITRAM, DHX34, PPP1R37, PHKG1, FBXO38, SEC14L2, MYCNOS, KCNA6, CACFD1, ZNF440, ATF7, OTUD7B, ARFIP1, LILRA4, HTR5A, BRD7P3,
MICALL2, SENP5, IGKV1D-8, NR1H3, ATP2B3, PDLIM4, SIRPB1, PHF3, REEP2, BMP3, CD58, HAND2, PNPLA2, ZSCAN16, SLC2A1, MEF2D, LOC646934, MYLK3, ANKS1B, LYPLA2, HOXB8, KCNQ1DN, CEACAM21, SKP2, KRT9,
LTC4S, CLCN6, RNF186, LYPLA2P1, PTPRE, CTNS, KLF17P1, KCNN2, PCDHB11, GNAS, BET1L, FBRS, GBP2, POU6F1, FBXW10B, DNM2, HMGCS2, TOR1B, GADD45G, OR7E24, TBC1D22B, LMX1B, POU2F2, SLC16A1, ZPR1P1,
KCNJ9, DLG2, SLC25A42, SLC67A1-AS, CALML3, FEZF2, GLMN, ASCL2, TENT4A, PPP1R12B, CHN2, ZFPL1, PACRG, INSIG2, SEPTIN4, ZNF335, SCN2B, CPLX2, MAP3K5, RAB3GAP2, RBP3, CROCCP3, NPL, TRIM10, EMC3,
ART1, PRRG2, KIFAP3, ITGB4, SQSTM1, NME8, TACR1, PCDHA5, GP9, ZKSCAN4, SOCS3, LILRP2, VPS45, LFNG, TOPBP1, RBMS1, DYNC1LI2, ALDH5A1, PCLO, MEST, NDUFA8, KCNN3, MRPL28, SEMA7A, MTNR1B,
SHANK1, SLC16A7, MMP25, TPR, STN1, VRTN, HIF1AN, FGF3, UCP3, TEP1, ADRA1D, KIAA0408, MYH13, COPS7A, LAP3, MED8, HBEGF, PTAFR, MT4, VSX1, KHDRBS2, KRT3, CYP2W1, FAM120C, ZBTB7B,
PSMD2, SLC26A1, RASSF8, HTR7P1, SYT11, GIP, NOP2, GDAP2, DISC1, EPN1, H4C2, SGCB, KRT8, UBE2J1, POFUT2, LOC145678, NEK3, PRO2964, LDB3, LOC441601, ZMYM6, FBXO28, FOXN1, SCARB2, MACF1,
CHRNA9, OSM, PCDHB6, FUT5, CDH9, NEU2, NT5E, ZNF771, PDE3A, RAX, MMP3, RASGRF1, OPRL1, LAIR2, PRDM13, LGALS4, DPY19L4, CDX2, LDHAL6B, GNL3LP1, MYH6, DLG3, RAB3IL1, MAU2, MINK1,
DUX4L8, ARFRP1, TRPC4, SCAND2P, ASCL3, KRT23, NKG7, HRH3, TRMT61B, ATP6V1H, RIF1, EEF1AKMT2, TBX4, COX6C, GRAMD2B, STRAP, SNX5, VGF, NECTIN1, SLC28A2, MTUS2, CEND1, HUS1, RIN1, LOC100131298,
TPSD1, E2F4, GLG1, SLC17A5, IRGC, PDX1, AOAH, PCDH1, HS2ST1, PPP2R5A, RTEL1, DPEP3, PITX3, SCG2, ACIN1, TAF9B, HGF, ITSN2, SCN2A, SIGLEC7, CYP3A43, PTPN22, IDH1, PKNOX1, SNAPC2,
KRT18, MYL10, CWH43, IL7R, STUB1, CD5L, HEATR6, SLC38A1, KIF17, ATP9A, IL37, GAD2, CHML, TUSC2, BTC, PSMC5, C13ORF41, NDUFA9, CCDC82, TBKBP1, TCFL5, PEX19, KLK15, RESF1, AZGP1,
SPMAP2, SAMD4B, C3orf36, CDK20, CAMSAP2, CXCR6, KCNQ4, PAX4, HOXD12, IGHA1, ELK4, ATP6V1F, SARS1, LINC01565, EXTL1, FGF23, PDE1B, ARID4B, TBC1D29P, MAS1, BLCAP, LIM2, FOXL1, GYPE, TRIL

Gene set: MAST4 knockdown 96h HCC515
